CPC016 HEPG2 6H-ethyl-beta-carboline-3-carboxylate-10.0
Homo sapiens, Enrichr library LINCS L1000 Chem Pert

Set type: genes differentially expressed after treatment with a drug or compound
Resource: https://clue.io/

Up-regulated or higher (60):
- DTL (denticleless E3 ubiquitin protein ligase adapter)
- NCKAP1 (NCK associated protein 1)
- DHX38 (DEAH-box helicase 38)
- ANGPTL4 (angiopoietin like 4)
- GABPB1 (GA binding protein transcription factor subunit beta 1)
- COA1 (cytochrome c oxidase assembly factor 1)
- GGCX (gamma-glutamyl carboxylase)
- FOXI1 (forkhead box I1)
- IMPDH1 (inosine monophosphate dehydrogenase 1)
- KCNK5 (potassium two pore domain channel subfamily K member 5)
- ANXA2P2 (annexin A2 pseudogene 2)
- IGHM (immunoglobulin heavy constant mu)
- ZNF132 (zinc finger protein 132)
- IL16 (interleukin 16)
- KDM6A (lysine demethylase 6A)
- F3 (coagulation factor III, tissue factor)
- INTS9 (integrator complex subunit 9)
- AIPL1 (AIP like 1 HSP90 co-chaperone)
- ITSN2 (intersectin 2)
- ARFGAP1 (ARF GTPase activating protein 1)
- IPO9 (importin 9)
- NTS (neurotensin)
- PPP2R5C (protein phosphatase 2 regulatory subunit B'gamma)
- CHM (CHM Rab escort protein)
- ERO1A (endoplasmic reticulum oxidoreductase 1 alpha)
- AGO2 (argonaute RISC catalytic component 2)
- MEAK7 (MTOR associated protein MEAK7)
- ZNF821 (zinc finger protein 821)
- SLC3A2 (solute carrier family 3 member 2)
- KCNJ9 (potassium inwardly rectifying channel subfamily J member 9)
- CCND2 (cyclin D2)
- PAN2 (poly(A) specific ribonuclease subunit PAN2)
- DBP (D-box binding PAR bZIP transcription factor)
- PRPF18 (pre-mRNA processing factor 18)
- AKAP13 (A-kinase anchoring protein 13)
- RAB11B (RAB11B, member RAS oncogene family)
- RPA2 (replication protein A2)
- CHRNA2 (cholinergic receptor nicotinic alpha 2 subunit)
- ANGEL2 (angel homolog 2)
- SEC23A (SEC23 homolog A, COPII component)
- RELB (RELB proto-oncogene, NF-kB subunit)
- MAPRE3 (microtubule associated protein RP/EB family member 3)
- CCDC30 (coiled-coil domain containing 30)
- IL13RA1 (interleukin 13 receptor subunit alpha 1)
- CAPN9 (calpain 9)
- ACAA2 (acetyl-CoA acyltransferase 2)
- KRT8P12 (keratin 8 pseudogene 12)
- ATP2A3 (ATPase sarcoplasmic/endoplasmic reticulum Ca2+ transporting 3)
- PPP1R14B (protein phosphatase 1 regulatory inhibitor subunit 14B)
- RAD50 (RAD50 double strand break repair protein)
- NTRK1 (neurotrophic receptor tyrosine kinase 1)
- AHCYL2 (adenosylhomocysteinase like 2)
- TAF1A (TATA-box binding protein associated factor, RNA polymerase I subunit A)
- KLHL20 (kelch like family member 20)
- DKFZP434A062 (uncharacterized LOC26102)
- NRP2 (neuropilin 2)
- TNFRSF11B (TNF receptor superfamily member 11b)
- DECR2 (2,4-dienoyl-CoA reductase 2)
- APOE (apolipoprotein E)
- KLK2 (kallikrein related peptidase 2)

Down-regulated or lower (30):
CACNA1I, MROH9, CBFA2T2, IDH2, CD24, ALMS1, APOOL, CACNB1, GM2A, HHEX, AKAP8L, AK2, ASIC2, ATP6V0A2, TGFB1, AGL, FMO2, DHRS2, GOLGB1, ANKRD12, CD69, GFAP, TMEM230, APEH, CDC14B,
EPHA3, CLN3, ENPP1, MYO10, CD81
